Vivo editing vitro development clinical, PMC5520188 (Table2)
Homo sapiens, Enrichr library Table Mining of CRISPR Studies

Study: PMC5520188
Set type: hits from tables of published CRISPR screens

Genes (21):
- ACVR1 (activin A receptor type 1)
- ASXL1 (ASXL transcriptional regulator 1)
- CCR5 (C-C motif chemokine receptor 5)
- CDH23 (cadherin related 23)
- CFTR (CF transmembrane conductance regulator)
- COL7A1 (collagen type VII alpha 1 chain)
- CXCR4 (C-X-C motif chemokine receptor 4)
- DMD (dystrophin)
- EPHA1 (EPH receptor A1)
- FAH (fumarylacetoacetate hydrolase)
- FANCC (FA complementation group C)
- FMR1 (fragile X messenger ribonucleoprotein 1)
- HBB (hemoglobin subunit beta)
- HMGB1 (high mobility group box 1)
- MIR137 (microRNA 137)
- MSRB1 (methionine sulfoxide reductase B1)
- OTC (ornithine transcarbamylase)
- P17
- PKLR (pyruvate kinase L/R)
- PSIP1 (PC4 and SRSF1 interacting protein 1)
- RUNX2 (RUNX family transcription factor 2)
